CPC006 LOVO 6H-dorsomorphin dihydrochloride-10.0
Homo sapiens, Enrichr library LINCS L1000 Chem Pert

Set type: genes differentially expressed after treatment with a drug or compound
Resource: https://clue.io/

Up-regulated or higher (114):
ABCA1, ABHD2, ACSBG1, ACSF2, ADH5, ADRB3, AKAP13, AMDHD2, AP2S1, APMAP, ARHGAP33, ARHGAP35, ASAP2, ASAP3, ASCC1, ATP2B1, ATP2C1, ATP6V0A1, ATXN2L, AURKA, B9D2, BABAM2, BRD3OS, BTBD3, CALU,
CARMIL1, CASP1, CCDC81, CCND2, CD47, CDC14B, CDC45, CDH4, CDKN1B, CLCNKB, CLDN7, CLOCK, COCH, COPS8, COPZ1, CREB1, CREM, CRISP1, CST6, DDB2, DDX28, DDX31, DKFZP434A062, DOCK9, EBF2,
EHD3, EN1, ENPP1, EPS8L2, ETAA1, FAM234B, FRMPD1, FRY, GGCX, GJB3, HLA-DRA, HLTF, HNRNPA3, ICMT, IDH3A, IER3IP1, IFT81, IGHM, IL13RA1, IL22RA1, ITGB4, ITGB5, JUN, KAZALD1, KCNMA1,
KDM4C, KIR3DL1, LARP1, LOX, MAB21L1, MAP3K3, MIS18A, MTCL1, NABP1, NARS1, NOX4, NOX5, NR2E3, NR4A3, NRP1, NRSN2, P2RY14, P2RY2, PGRMC1, PRPSAP2, RAB3GAP2, RBCK1, RENBP, RNF19B, RPAIN,
RTN3, SASH3, SMYD3, TEFM, TM4SF1, TMEM230, UBQLN2, ULK2, UTP14A, VWA7, XK, ZNF821, ZSCAN18, ZSCAN2

Down-regulated or lower (125):
ATP2C1, GNAT1, DMAC2L, GOSR2, FBXW4P1, REEP4, CHMP6, PLAAT1, SSTR3, BMS1, DCAF7, DEGS1, SOD2, PLA2G4A, DLG4, ESPL1, RFX1, AKR1C1, DNAJA3, ATG12, ICAM3, HMX1, EML3, ALOX12, SLC38A6,
BIN1, CRYZ, COL9A2, DDR2, PLS3, DUSP7, SIKE1, ERC2, CCL5, OXCT1, CTSE, GPATCH3, CD63, JMJD6, SPINK2, SLC22A1, HOXD11, AGK, HNRNPH2, PPP1R14B, SHB, RAB11FIP2, IRF1, FKBP4, CD80,
CYP2C9, INPP1, DCTD, FMO2, PLP1, NPEPL1, DNAH3, FOXG1, PLXNA1, EIF2B1, FOXI1, PLOD2, SGCB, STAT5B, RPL18, CORO1A, ALDH6A1, AMPD3, GPATCH2, DENR, CA4, HOXD10, ALPP, CALML4, SNHG20,
RPA1, IQGAP1, ACOT7, GATA3, ZNF586, CD84, C12orf43, RAB3GAP1, MNAT1, EED, ARL15, SOX11, CEBPE, BABAM2, CASP3, C2CD2, CTSD, ARL1, CADM4, PKLR, DAXX, CHIC2, OXA1L, DPF2, PPIL2,
ATRX, AUH, BAD, EGFR, ST7, ACHE, HNRNPH3, AKR1C3, RFPL2, TFDP1, FAM174B, GK, EDA2R, DCAF8, CNDP2, ASB1, CENPC, AP3S2, IGHM, DNM1, HFE, RREB1, NOSIP, ACAT1, CASKIN2
